# BD-58-PT20_0.1uM

Organism: Homo sapiens
Source: Harmonizome dataset NIBR DRUG-seq U2OS MoA Box Gene Expression Profiles
Set type: drug perturbation
Association: gene-drug perturbation associations by differential expression of gene following drug perturbation
Measurement: gene expression by RNA-seq

Dose=0.1uM, Cdn1163, activator of ATP2A2 (SERCA2) targeting ATP2A2 (Novartis, 16016585)

Increased expression (6):
RPLP1, SPCS1, PTGS2, RPS27, RPL7A, CDC20

Link: https://pubchem.ncbi.nlm.nih.gov/compound/16016585
